Organism: Homo sapiens
Source: Harmonizome dataset CMAP Signatures of Differentially Expressed Genes for Small Molecules
Set type: small molecule perturbation
Association: gene-small molecule associations by differential expression of gene following small molecule perturbation
Measurement: gene expression by microarray

Increased expression (98):
ABHD5, ACACA, ACOT8, ADM2, AKR1C1, AQP6, ARVCF, ATP8B2, BAIAP2, BAZ2A, BICD1, BMAL1, BMP6, C4BPA, CACNB1, CAMKV, CCDC71, CCDC93, CDK10, CDYL, CHRM4, CIDEB, COX4I1, CRYBB2P1, DNAJC16,
DRP2, DSCAM, DTNA, EFNB3, FAAP24, FARP1, FBLN1, GABBR1, GINS3, GP2, GRIP2, HERPUD1, HINFP, HOXD9, HPCAL4, IRF4, ISCA1, ITGA3, KCNMB3, KIF25, KLHL28, KLHL35, LLGL1, LMF2, LYZL6,
MACIR, MBD1, MED28, MMP17, MTMR8, NDST2, NF2, NPEPPS, NREP, NRSN2, OLFM1, PCOTH, PDK2, PECR, PHC1, PIK3C3, PITX1, PPIL2, PRKRIP1, PRSS3, PTCRA, PTDSS2, RAB32, RND2, RUNX1,
SEC63, SEMA3B, SFI1, SFXN3, SGCD, SLC6A3, SLC7A11, SMO, SORBS3, SPTBN5, SSTR4, SUN2, TBL1X, TMEM127, TMF1, TNFRSF21, TRIL, TTLL4, VIPR1, YY1, ZER1, ZFP36L2, ZFR

Decreased expression (99):
ABHD3, AGRP, ARHGAP5, ASTE1, ATG10, ATXN8OS, B4GALNT1, BICDL1, BPIFA1, CA11, CBLL1, CCDC170, CD79A, CHCHD7, CHRNA2, CHUK, CNMD, COA7, COMMD8, CPOX, CPSF7, CST8, CYB5R3, DSN1, ECE2,
EGLN1, EHD3, EPB41L5, ERCC4, ESPN, FAM171A1, FPGT, GAN, GFOD1, GMEB1, GNAI2, GPX2, HERC2, IGFALS, JRKL, KCTD3, KRT32, LGALS4, LTN1, MAFG, MAPK3, MATK, MINDY3, MIR22HG, MTNAP1,
MUL1, MYL1, MYL12B, NAE1, NELL2, NOP14, NPTX1, PARG, PCDHB3, PCP4, PCTP, PIEZO2, PIM2, PISD, PLA2G10, PLD2, PLEKHA1, PLEKHO1, PLXNB3, PUS7L, PWP2, RALBP1, RAPGEFL1, RBMS3, RGSL1,
RHOH, RPS4Y1, S1PR4, SCML1, SEMA4A, SKAP1, SLC16A2, SLC17A7, SLC6A4, SMARCD3, SRPK3, STUM, SURF2, TCEA2, TIMM10, TOP2B, TRIM52, TRIM8, TSEN2, UNC93B1, VASP, XPA, ZNF280A, ZNF557

Set: tioguanine-642
